Set: BRD-K08463963_-666_HA1E_6.0_h_10.0_um
Species: Homo sapiens
Database: Harmonizome dataset LINCS L1000 CMAP Signatures of Differentially Expressed Genes for Small Molecules
Set type: small molecule perturbation
Association: gene-small molecule associations by differential expression of gene following small molecule perturbation
Measurement: gene expression by L1000 assay

Increased expression (153):
DUSP2, VEGFA, SLPI, PLCB1, CHIC2, ATP1B1, CKS2, HSPA6, BTG2, HSPH1, PLK2, ADM, SGK1, RGS1, VTCN1, HSPD1, SERPINH1, DUSP6, JAG1, ARID5B, MT1M, IER2, BCL6, MT1E, C1QA,
CPA3, TNFSF10, EDN1, APOC1, EGR1, PTN, DACH1, TGIF1, INHBA, HSPB1, KRT15, BHLHE40, CCL4, MCL1, NR4A3, DENND1B, CEBPB, DDIT4, TMSB15A, FOS, FABP5, PEA15, KLF6, KLF4, KLF10,
DNAJB1, A2M, HES1, PAWR, NR4A1, HMOX1, SLC38A2, RYBP, JUNB, GADD45A, XCL1, JUN, LMO4, DLK1, KRT23, DUSP5, PFKFB3, FRS2, ID2, PDGFA, TCF7L2, CHAC1, ADAMTS1, CA2, HERPUD1,
1060P11.3, MFAP2, RGCC, BAG3, SIK1, H2BC8, ALDH1A2, TRIB1, ARC, CLDN3, ANXA1, NRIP1, ASNS, ZFP36, TACSTD2, HMGCS1, SLC2A3, CADM1, ATF3, EFHD1, IFRD1, RHOB, RBMS1, INHBB, EGR3,
SERPINA1, MXI1, EFNB2, PMAIP1, DUSP1, SOX4, TLE1, GADD45B, PPP1R15A, SPRY1, SLC38A1, GATA2, DDIT3, COL9A2, IL32, GEM, IER5, NEDD9, DEPP1, CHORDC1, ZBTB10, KDM6B, SERTAD2, EGR2, KRT19,
RNF128, MAOB, AZGP1, PELI1, CDK17, TM4SF1, NFIL3, CHI3L1, NR4A2, FOSB, RGS2, ZNF274, EIF1, RBP1, TMEM158, AUTS2, MAFF, IGL, LOC100505650, CD200, ARID4B, MYC, IFI27, IGKC, IGF1R,
RGS16, STK38L, CRABP2

Decreased expression (51):
ECPAS ARL6IP5 ACACB ADI1 DNM1 TSPAN3 CCNF ITGBL1 ACAT1 GALNT12 SERPINE2 NPY CXCL8 SLC39A8 LIG1 PTGES COX11 GOLGA8A TCN1 S100A7 RARRES1 ADD3 CBR3 TRIM14 ABR
CPS1 RAD9A XPNPEP1 CIRBP MGLL HOXC6 DDX17 CA12 ASPH DLD TYRP1 LUC7L3 EIF4B NISCH DEGS1 QARS EIF2S3 GOLGA8B RPL36 FOLR1 NAAA PTCH1 SLC1A1 MAP1B TIMP4
IKZF1
